Organism: Homo sapiens
Source: Harmonizome dataset LINCS L1000 CMAP CRISPR Knockout Consensus Signatures
Set type: gene perturbation
Association: gene-gene associations by differential expression of gene A following perturbation of gene B
Measurement: gene expression by L1000 assay

Increased expression (249):
XIC, GNAS, CPE, NEAT1, RTN2, CHGB, HSPA1A, FHL1, STC2, MAP7, ECM1, RHOBTB3, PEG10, SLC2A3, RGS5, GPC3, CRABP2, CADM1, EMP1, H1-0, GARS1, TM4SF1, PLK2, CHAC1, DLK1,
AUTS2, DYNLL1, MTUS1, KANK1, IRS2, SCD5, BMP2, SIRT3, ADAM10, AGR2, ITGA6, IL6ST, TIMP3, MAN2A1, TCF4, SPRR3, ADM, THBS4, FMOD, POLR2D, SNX7, ROBO1, CHD7, MGP, CITED2,
ZNF91, CTSZ, HSPB8, DDIT3, PERP, CRABP1, PEG3, GSN, SAMD4A, FN1, DKK1, TNC, TTN, HK2, SPRY2, MARCHF6, FRS2, AGAP1, TENT5A, FGFBP1, RAD23B, EGR1, OPHN1, SDC2, GUSBP3,
SCARB2, SPRR2B, COL15A1, ASNS, REV3L, PCNA, SPRY1, ME2, RNPS1, PGGHG, PAM, ATF3, RRS1, PPP1R15A, GASK1B, IKBKE, KLF4, RGS16, MAGEA3, MSL1, DDX21, GLUL, SERPINB2, ALB, TAC1,
DUSP1, SETBP1, CD74, GULP1, PDE8B, WSB1, WEE1, CEBPG, CRYAB, CHRNA3, NRCAM, SOX9, MCM2, ACTC1, AHCYL1, MAST4, HSPB7, PFKFB3, MEF2C, RNF128, BTF3P11, KRT23, ZNF665, EDN1, SPRR1A,
TACC2, APOA2, APOLD1, RCAN1, AFP, CAPN6, PLCXD1, KLF9, SLC38A1, ARMCX3, DDX17, ELL2, MELK, CKM, DNAJB6, MYL11, FILIP1L, BEX4, AKAP17A, NCAM1, TPD52L1, MYBPC2, KLHL41, SGCE, TENM3,
PGBD5, SPRR1B, CD34, MN1, JUP, TMPRSS11E, CTSB, AGT, PMM2, MAB21L1, CEACAM1, CITED1, SLC12A2, NDRG4, BSG, SCGB1D2, PLIN2, AFF4, FNDC3B, ACTA1, CHGA, USP13, KHDRBS3, SLCO4A1, DUSP10,
G3BP1, MYO1B, APOA1, ATP9A, TSPAN13, NPIPA1, PRSS3, RRAGD, APBB2, GDF15, MARK1, TBX3, MYL6B, CASD1, ZNF43, RRP12, PLVAP, MEN1, PITX1, SELENOP, HEBP2, NCK1, GABRE, KRT19, TMEM135,
DSG3, TSC22D2, ZMIZ1, MAPK8IP3, EIF2S3, TNIK, CGA, MYL1, PAX6, PDE4DIP, RHOB, PDIA3, CBX4, CD79B, PKD1P1, HACD1, CDC42, SNHG14, DDR2, HIRA, KIF5B, MFAP4, STMN2, GRK2, SULF1,
CD320, KRT16, DNAJC10, LMO2, ARID5B, TPM4, DUSP6, DAAM1, SLC7A6, DSC2, GRIA2, GADD45A, TYMS, DLG1, PAX5, PMP22, PLCB4, NFE2L2, IGSF1, FXYD3, SOS1, AKAP1, SLC2A5, APOB

Decreased expression (248):
RPS4Y1 TXNDC9 HERC5 CYP1B1 EIF1AY HPGD ISG15 AKR7A2 CCL5 CFH JCHAIN VCAM1 ALOX5 BIRC3 NAT1 SLC39A8 FBP1 PUF60 ALCAM APOBEC3G DCXR SLC3A1 CCR2 SRGN MLPH
SDC1 MX2 EMP3 CAPG SEMA4C IGFBP4 MT1E SLC4A4 RUNX3 SERPINB9 ACSM3 NKG7 KRT7 CSF2RB DPYD PLAAT4 MDFIC LGALS13 FCGR2B WNT5A LST1 KLRB1 PLAU TMEM14B PSMB8
APOL1 ARG1 FTH1 SLC47A1 IGSF6 CRYM INSIG1 HERC6 MAL GSTP1 AQP1 PID1 ADIRF IFIT1 IFI44L DEFB1 PCGF2 RARRES1 FCER1A APOC1 DSE LINC00623 BPHL MT1F CD48
CD2 RPA3 CSGALNACT1 CPS1 ANPEP AQP9 VOPP1 THBS1 C7 TAPBP STAT4 SELENOW EIF2AK2 TRAPPC3 CHN2 RFC5 C9 CLEC4A KMO ACP3 MYCL HSD11B1 DEGS1 SLC1A1 POLR2I
DDX60 SNX10 SCGB1A1 SAMSN1 IFI44 SLCO4C1 PHF20 ARL3 AXL S100A4 NPY1R PDCD4 GPR183 CADPS2 BCHE GPR65 KDM5D IGF1 GZMA LEPR ADH1C RPIA MT1G S100A2 WT1
LACTB2 RGS10 GPR137B SLC44A4 GZMK OAS1 CPVL GLB1L2 RAI14 CASP8 CLEC7A CXCL9 FZD5 MYO1C ANXA10 SORD ABCC4 GSTO1 SLC6A8 COMMD8 THY1 FECH PSMB9 NQO2 TSN
TNFSF10 THBD LZTFL1 LY75 PPP2R3C FXYD2 C1orf174 GALNT11 GRAMD1C DDT LAMP3 STEAP1 RLIG1 SLC22A4 TOR3A SELL IL15 DDX3Y NDUFB7 EHHADH GCA HNMT C6orf62 CPM TOX3
MDK ECM2 SIVA1 IFIT5 DDX10 NR2F1 HLA-DQA1 MT1M CTSS GZMB NMU IGFBP1 DHRS9 SDHAF3 ENO2 CNPY3 TUBA1A BAD RP2 DAXX CCR5 RBM3 C1orf115 SLC38A4 CD300A
AMIGO2 COL11A1 SKP1 CD8A OASL ECI2 NBL1 ABHD10 ANAPC15 NPC2 TOMM34 CD86 CRIP2 ADCY7 DTYMK AKR1C3 ALDH8A1 ARNT2 IFIH1 PQBP1 MT1X CYBB CD52 MT1HL1 GNPTAB
TMEM160 CCR1 BBOF1 AOX1 CD1E CTSH FPR1 CYP4F3 MIPEP OAS2 XPO7 LIPT1 RTN1 SEC16A EVI2A COX16 SPCS3 ZCCHC10 CEP15 BTN3A3 ARHGEF10 COXFA4 PSAT1

Gene list: ERO1B
endoplasmic reticulum oxidoreductase 1 beta (NCBI Entrez Gene Database, 56605)
Link: https://ncbi.nlm.nih.gov/gene/56605
